Organism: Homo sapiens
Source: Harmonizome dataset Tahoe Therapeutics Tahoe 100M Perturbation Atlas
Set type: drug perturbation
Association: gene-drug perturbation associations by differential expression of gene following drug perturbation
Measurement: gene expression by RNA-seq

Increased expression (100):
- SERPINE1 (serpin family E member 1)
- FN1 (fibronectin 1)
- MT2A (metallothionein 2A)
- HIPK2 (homeodomain interacting protein kinase 2)
- TANC2 (tetratricopeptide repeat, ankyrin repeat and coiled-coil containing 2)
- GBE1 (1,4-alpha-glucan branching enzyme 1)
- ANKRD28 (ankyrin repeat domain 28)
- LTBP1 (latent transforming growth factor beta binding protein 1)
- SOD2 (superoxide dismutase 2)
- STXBP5 (syntaxin binding protein 5)
- EPS8 (EGFR pathway substrate 8, signaling adaptor)
- FKBP5 (FKBP prolyl isomerase 5)
- FNDC3A (fibronectin type III domain containing 3A)
- SSBP2 (single stranded DNA binding protein 2)
- MT1X (metallothionein 1X)
- MAML2 (mastermind like transcriptional coactivator 2)
- PID1 (phosphotyrosine interaction domain containing 1)
- ROBO2 (roundabout guidance receptor 2)
- PRELID2 (PRELI domain containing 2)
- PTPRG (protein tyrosine phosphatase receptor type G)
- SIPA1L1 (signal induced proliferation associated 1 like 1)
- MGST1 (microsomal glutathione S-transferase 1)
- SRGN (serglycin)
- FTH1 (ferritin heavy chain 1)
- IRS2 (insulin receptor substrate 2)
- FOXO3 (forkhead box O3)
- DNER (delta/notch like EGF repeat containing)
- TSC22D3 (TSC22 domain family member 3)
- JAK1 (Janus kinase 1)
- VGLL3 (vestigial like family member 3)
- SLC44A1 (solute carrier family 44 member 1)
- IGF1R (insulin like growth factor 1 receptor)
- MAGI2 (membrane associated guanylate kinase, WW and PDZ domain containing 2)
- NAA16 (N-alpha-acetyltransferase 16, NatA auxiliary subunit)
- PDE4D (phosphodiesterase 4D)
- INTS6 (integrator complex subunit 6)
- HIVEP2 (HIVEP zinc finger 2)
- SH3RF3 (SH3 domain containing ring finger 3)
- FAM13A (family with sequence similarity 13 member A)
- PTX3 (pentraxin 3)
- PCNX1 (pecanex 1)
- ZSWIM6 (zinc finger SWIM-type containing 6)
- TXNIP (thioredoxin interacting protein)
- SLC7A2 (solute carrier family 7 member 2)
- MAP3K5 (mitogen-activated protein kinase kinase kinase 5)
- RBMS3 (RNA binding motif single stranded interacting protein 3)
- RERE (arginine-glutamic acid dipeptide repeats)
- PTPRM (protein tyrosine phosphatase receptor type M)
- IMMP2L (inner mitochondrial membrane peptidase subunit 2)
- TMEM87A (transmembrane protein 87A)
- LDHA (lactate dehydrogenase A)
- ABLIM3 (actin binding LIM protein family member 3)
- SORT1 (sortilin 1)
- ASAP1 (ArfGAP with SH3 domain, ankyrin repeat and PH domain 1)
- PALM2AKAP2 (PALM2 and AKAP2 fusion)
- DPYD (dihydropyrimidine dehydrogenase)
- CRIM1 (cysteine rich transmembrane BMP regulator 1)
- EGLN1 (egl-9 family hypoxia inducible factor 1)
- MCTP1 (multiple C2 and transmembrane domain containing 1)
- TNFAIP3 (TNF alpha induced protein 3)
- TRPC4 (transient receptor potential cation channel subfamily C member 4)
- CSGALNACT1 (chondroitin sulfate N-acetylgalactosaminyltransferase 1)
- ZFP36L1 (ZFP36 like 1 zinc finger CCCH-type)
- MYOF (myoferlin)
- UGP2 (UDP-glucose pyrophosphorylase 2)
- FGD4 (FYVE, RhoGEF and PH domain containing 4)
- CLASP1 (cytoplasmic linker associated protein 1)
- OGA (O-GlcNAcase)
- CEMIP (cell migration inducing hyaluronidase 1)
- PER1 (period circadian regulator 1)
- NAMPT (nicotinamide phosphoribosyltransferase)
- HIF1A (hypoxia inducible factor 1 subunit alpha)
- HS2ST1 (heparan sulfate 2-O-sulfotransferase 1)
- CERS6 (ceramide synthase 6)
- SUSD6 (sushi domain containing 6)
- RPS6KA2 (ribosomal protein S6 kinase A2)
- MT1E (metallothionein 1E)
- CPM (carboxypeptidase M)
- BCL6 (BCL6 transcription repressor)
- KIAA1217 (KIAA1217)
- F3 (coagulation factor III, tissue factor)
- TMTC1 (transmembrane O-mannosyltransferase targeting cadherins 1)
- APOLD1 (apolipoprotein L domain containing 1)
- ZFHX3 (zinc finger homeobox 3)
- TBC1D8 (TBC1 domain family member 8)
- PNRC1 (proline rich nuclear receptor coactivator 1)
- FARP1 (FERM, ARH/RhoGEF and pleckstrin domain protein 1)
- ZNF638 (zinc finger protein 638)
- ARID5B (AT-rich interaction domain 5B)
- SPTAN1 (spectrin alpha, non-erythrocytic 1)
- GLRX (glutaredoxin)
- LMCD1 (LIM and cysteine rich domains 1)
- MBNL1 (muscleblind like splicing regulator 1)
- UGCG (UDP-glucose ceramide glucosyltransferase)
- RBM39 (RNA binding motif protein 39)
- HMGB2 (high mobility group box 2)
- TGFBR3 (transforming growth factor beta receptor 3)
- IL6ST (interleukin 6 cytokine family signal transducer)
- PIK3R1 (phosphoinositide-3-kinase regulatory subunit 1)
- ACSL1 (acyl-CoA synthetase long chain family member 1)

Decreased expression (100):
- VIM (vimentin)
- INHBA (inhibin subunit beta A)
- COL1A1 (collagen type I alpha 1 chain)
- COL6A3 (collagen type VI alpha 3 chain)
- COL1A2 (collagen type I alpha 2 chain)
- GAPDH (glyceraldehyde-3-phosphate dehydrogenase)
- NALF1 (NALCN channel auxiliary factor 1)
- ADAMTS6 (ADAM metallopeptidase with thrombospondin type 1 motif 6)
- UACA (uveal autoantigen with coiled-coil domains and ankyrin repeats)
- SPARC (secreted protein acidic and cysteine rich)
- HSPA5 (heat shock protein family A (Hsp70) member 5)
- MMAB (metabolism of cobalamin associated B)
- MMP1 (matrix metallopeptidase 1)
- EMP1 (epithelial membrane protein 1)
- NDRG1 (N-myc downstream regulated 1)
- STC1 (stanniocalcin 1)
- COL6A2 (collagen type VI alpha 2 chain)
- CD44 (CD44 molecule (IN blood group))
- ADGRB3 (adhesion G protein-coupled receptor B3)
- MYO10 (myosin X)
- ATP13A3 (ATPase 13A3)
- ADAMTS12 (ADAM metallopeptidase with thrombospondin type 1 motif 12)
- LIMS1 (LIM zinc finger domain containing 1)
- PRKG1 (protein kinase cGMP-dependent 1)
- GREM1 (gremlin 1, DAN family BMP antagonist)
- RAI14 (retinoic acid induced 14)
- PITPNC1 (phosphatidylinositol transfer protein cytoplasmic 1)
- TIMP1 (TIMP metallopeptidase inhibitor 1)
- COL6A1 (collagen type VI alpha 1 chain)
- MAP1B (microtubule associated protein 1B)
- SIPA1L3 (signal induced proliferation associated 1 like 3)
- CAVIN1 (caveolae associated protein 1)
- OXR1 (oxidation resistance 1)
- DCBLD2 (discoidin, CUB and LCCL domain containing 2)
- EXT1 (exostosin glycosyltransferase 1)
- NAV1 (neuron navigator 1)
- ACTG1 (actin gamma 1)
- ITGA2 (integrin subunit alpha 2)
- DST (dystonin)
- FBN1 (fibrillin 1)
- TPT1 (tumor protein, translationally-controlled 1)
- PRSS23 (serine protease 23)
- HSP90B1 (heat shock protein 90 beta family member 1)
- LOXL2 (lysyl oxidase like 2)
- HLA-B (major histocompatibility complex, class I, B)
- ARHGAP21 (Rho GTPase activating protein 21)
- TM4SF1 (transmembrane 4 L six family member 1)
- FRMD4A (FERM domain containing 4A)
- CCND1 (cyclin D1)
- AKAP12 (A-kinase anchoring protein 12)
- PDE3A (phosphodiesterase 3A)
- MARCKS (myristoylated alanine rich protein kinase C substrate)
- PLOD2 (procollagen-lysine,2-oxoglutarate 5-dioxygenase 2)
- CAV1 (caveolin 1)
- SASH1 (SAM and SH3 domain containing 1)
- P4HB (prolyl 4-hydroxylase subunit beta)
- LAMC1 (laminin subunit gamma 1)
- MAP4K4 (mitogen-activated protein kinase kinase kinase kinase 4)
- TFPI (tissue factor pathway inhibitor)
- TMSB10 (thymosin beta 10)
- ASPH (aspartate beta-hydroxylase)
- ZEB1 (zinc finger E-box binding homeobox 1)
- KIAA1549L (KIAA1549 like)
- LMAN1 (lectin, mannose binding 1)
- ABI3BP (ABI family member 3 binding protein)
- CALU (calumenin)
- AFF3 (ALF transcription elongation factor 3)
- POTEF (POTE ankyrin domain family member F)
- S100A6 (S100 calcium binding protein A6)
- GLIS3 (GLIS family zinc finger 3)
- TMEM165 (transmembrane protein 165)
- CALD1 (caldesmon 1)
- FTL (ferritin light chain)
- COL5A3 (collagen type V alpha 3 chain)
- CALM1 (calmodulin 1)
- SEMA5A (semaphorin 5A)
- CDH13 (cadherin 13)
- PRRX1 (paired related homeobox 1)
- CALR (calreticulin)
- HMGA2 (high mobility group AT-hook 2)
- TRIO (trio Rho guanine nucleotide exchange factor)
- PTMA (prothymosin alpha)
- IER3 (immediate early response 3)
- SEPTIN11 (septin 11)
- TPM4 (tropomyosin 4)
- B2M (beta-2-microglobulin)
- KCNMA1 (potassium calcium-activated channel subfamily M alpha 1)
- VCAN (versican)
- HERC4 (HECT and RLD domain containing E3 ubiquitin protein ligase 4)
- COL3A1 (collagen type III alpha 1 chain)
- ENO1 (enolase 1)
- TFPI2 (tissue factor pathway inhibitor 2)
- RRBP1 (ribosome binding protein 1)
- ATP8B1 (ATPase phospholipid transporting 8B1)
- TMEM158 (transmembrane protein 158)
- LRRFIP1 (LRR binding FLII interacting protein 1)
- ADAMTS16 (ADAM metallopeptidase with thrombospondin type 1 motif 16)
- HLA-A (major histocompatibility complex, class I, A)
- LOC112694756 (uncharaterized LOC112694756)
- CD59 (CD59 molecule (CD59 blood group))

Gene set: Clobetasol propionate_hTERT-HPNE
Clobetasol propionate perturbation in hTERT-HPNE cell line (Tahoe Therapeutics)
